Organism: Homo sapiens
Source: Harmonizome dataset Tahoe Therapeutics Tahoe 100M Perturbation Atlas
Set type: drug perturbation
Association: gene-drug perturbation associations by differential expression of gene following drug perturbation
Measurement: gene expression by RNA-seq

Increased expression (100):
- TM4SF1 (transmembrane 4 L six family member 1)
- HSP90AA1 (heat shock protein 90 alpha family class A member 1)
- EEF1G (eukaryotic translation elongation factor 1 gamma)
- RPL4 (ribosomal protein L4)
- PABPC1 (poly(A) binding protein cytoplasmic 1)
- YBX3 (Y-box binding protein 3)
- SPTBN1 (spectrin beta, non-erythrocytic 1)
- USP3 (ubiquitin specific peptidase 3)
- RRM2 (ribonucleotide reductase regulatory subunit M2)
- RTN4 (reticulon 4)
- EEF2 (eukaryotic translation elongation factor 2)
- DYNC1H1 (dynein cytoplasmic 1 heavy chain 1)
- CCNL1 (cyclin L1)
- NUP58 (nucleoporin 58)
- AP2B1 (adaptor related protein complex 2 subunit beta 1)
- HNRNPA2B1 (heterogeneous nuclear ribonucleoprotein A2/B1)
- WDR43 (WD repeat domain 43)
- NAMPT (nicotinamide phosphoribosyltransferase)
- APP (amyloid beta precursor protein)
- YWHAE (tyrosine 3-monooxygenase/tryptophan 5-monooxygenase activation protein epsilon)
- HNRNPU (heterogeneous nuclear ribonucleoprotein U)
- EEF1A1 (eukaryotic translation elongation factor 1 alpha 1)
- ZNF292 (zinc finger protein 292)
- PSMD14 (proteasome 26S subunit, non-ATPase 14)
- HSPA8 (heat shock protein family A (Hsp70) member 8)
- PTP4A1 (protein tyrosine phosphatase 4A1)
- KMT2E (lysine methyltransferase 2E (inactive))
- KHDC4 (KH domain containing 4, pre-mRNA splicing factor)
- FAM168A (family with sequence similarity 168 member A)
- JAK1 (Janus kinase 1)
- ADGRG6 (adhesion G protein-coupled receptor G6)
- MIS18BP1 (MIS18 binding protein 1)
- RAD21 (RAD21 cohesin complex component)
- SRGAP1 (SLIT-ROBO Rho GTPase activating protein 1)
- ZFAND3 (zinc finger AN1-type containing 3)
- NCKAP1 (NCK associated protein 1)
- DLGAP5 (DLG associated protein 5)
- PKM (pyruvate kinase M1/2)
- RBM33 (RNA binding motif protein 33)
- PRPF40A (pre-mRNA processing factor 40A)
- RBM39 (RNA binding motif protein 39)
- ANXA5 (annexin A5)
- FLNA (filamin A)
- TRA2B (transformer 2 beta homolog)
- THBS1 (thrombospondin 1)
- MKI67 (marker of proliferation Ki-67)
- PDIA3 (protein disulfide isomerase family A member 3)
- ANKRD28 (ankyrin repeat domain 28)
- SMAD3 (SMAD family member 3)
- HIF1A (hypoxia inducible factor 1 subunit alpha)
- LRRFIP2 (LRR binding FLII interacting protein 2)
- ETS1 (ETS proto-oncogene 1, transcription factor)
- PDS5A (PDS5 cohesin associated factor A)
- TOP2A (DNA topoisomerase II alpha)
- ECT2 (epithelial cell transforming 2)
- SPAG9 (sperm associated antigen 9)
- IST1 (IST1 factor associated with ESCRT-III)
- YTHDF3 (YTH N6-methyladenosine RNA binding protein F3)
- CHN1 (chimerin 1)
- OLA1 (Obg like ATPase 1)
- CTNNB1 (catenin beta 1)
- CRIM1 (cysteine rich transmembrane BMP regulator 1)
- EIF4A2 (eukaryotic translation initiation factor 4A2)
- KDM3A (lysine demethylase 3A)
- DHX9 (DExH-box helicase 9)
- TMEM123 (transmembrane protein 123)
- PUM2 (pumilio RNA binding family member 2)
- NCOR1 (nuclear receptor corepressor 1)
- SP3 (Sp3 transcription factor)
- FXR1 (FMR1 autosomal homolog 1)
- MATR3 (matrin 3)
- MTMR3 (myotubularin related protein 3)
- CPNE8 (copine 8)
- ADAM17 (ADAM metallopeptidase domain 17)
- PTK2 (protein tyrosine kinase 2)
- CNOT1 (CCR4-NOT transcription complex subunit 1)
- NUP153 (nucleoporin 153)
- PABPN1 (poly(A) binding protein nuclear 1)
- RPL13A (ribosomal protein L13a)
- ANKRD11 (ankyrin repeat domain 11)
- AGFG1 (ArfGAP with FG repeats 1)
- BUB3 (BUB3 mitotic checkpoint protein)
- FKBP10 (FKBP prolyl isomerase 10)
- BIRC3 (baculoviral IAP repeat containing 3)
- DYRK1A (dual specificity tyrosine phosphorylation regulated kinase 1A)
- TENT4A (terminal nucleotidyltransferase 4A)
- UBAP2L (ubiquitin associated protein 2 like)
- DYNC1LI2 (dynein cytoplasmic 1 light intermediate chain 2)
- WBP11 (WW domain binding protein 11)
- UCK2 (uridine-cytidine kinase 2)
- PTBP1 (polypyrimidine tract binding protein 1)
- EIF3H (eukaryotic translation initiation factor 3 subunit H)
- SLC2A3 (solute carrier family 2 member 3)
- EPB41L2 (erythrocyte membrane protein band 4.1 like 2)
- SLC39A7 (solute carrier family 39 member 7)
- PPP2R2A (protein phosphatase 2 regulatory subunit Balpha)
- CBFB (core-binding factor subunit beta)
- PPP2R5E (protein phosphatase 2 regulatory subunit B'epsilon)
- RPS21 (ribosomal protein S21)
- BTAF1 (B-TFIID TATA-box binding protein associated factor 1)

Decreased expression (100):
TMSB10, FTL, ROBO2, GAPDH, VIM, PITPNC1, MT2A, PM20D1, DOCK4, THSD4, EGR1, AKAP12, IGF2, IGFBP3, SVIL, GRAMD1B, IER3, LOC102724023, PDE4D, RPL31, COXFA4L3, S100A6, TPM4, POTEF, TXNRD1,
RPS17, SHANK2, EDIL3, BASP1, CMIP, OSMR, ZBTB20, KTN1, MAML3, BICC1, PYGL, CALM1, ARHGAP26, PHLDB2, P4HB, HLA-B, RPL19, HDAC9, GBE1, ZSWIM6, NEBL, ARIH1, DOCK5, S100A10, ASH1L,
PDLIM5, RICTOR, VMP1, EHBP1, CYP1B1, HSP90B1, EIF1, KYNU, EGFR, NTN4, COPA, PLS3, STAT3, CUX1, EXT1, RPL36AL, PCNX4, PMEPA1, MAP3K20, SYNE2, PPIB, HIVEP2, ITGA2, FGB, ASTN2,
NQO1, TNFAIP8, GLIS3, TMEM87A, LRRFIP1, RPL28, CALD1, MCL1, RPS8, RPS3, CDK12, EIF4G3, ARF4, RPS27A, FOS, INPP4B, RAB31, LAMC2, BRD2, BICD1, JMJD1C, GLG1, RPS12, BPTF, NEGR1

Gene set: Glycyrrhizic acid_NCI-H2030
Glycyrrhizic acid perturbation in NCI-H2030 cell line (Tahoe Therapeutics)
